Gene set: Troglitazone-100 mg/kg in Corn Oil-Rat-Liver-3d
Species: Rattus norvegicus
Database: Enrichr library DrugMatrix
Set type: genes differentially expressed in rat or human cells and tissues after a compound
Resource: https://ntp.niehs.nih.gov/drugmatrix/

Up-regulated or higher (203):
LOC120102456, Sec11a, LOC679725, Spcs3, Tmem176a, Coa5, Cyp1a2, Gsr, Gnmt, Alad, Rpl6, Sod1, Slc22a18, Tsku, Fos, Sarnp, Akr1a1, Psmd3, Clpx, Arf4, Creg1, Fn1, Dcxr, HSD3B, Apcs,
Ndufa3, Acadl, Pttg1ip, Apoa2, Avpr1a, Slc25a25, Acaa1b, Mvk, Sts, Slc38a2, Ctdsp1, Grhpr, Ndufaf8, Plbd2, Retsat, Nop9, Sar1b, Mbl1, Qprt, Stat3, Upb1, Rpl21, Larp4b, Pah, Mgll,
Pxmp4, Ndufb11, Xylb, C1qbp, Mgst1, Usp2, Cyp3a23-3a1, Ndufs7, Cp, Arf5, Acox2, Micos10, Tmed9, Tacr1, Gsta2, Depp1, Ssr2, Pgam1, Map2k5, Aldh3a2, Tmed7, Tomm22, Secisbp2l, Tprg1l, UGT1A6,
C5l1, Shfl, Tmem256, Rnasek, Ankrd13c, Nherf1, RGD1561181, Canx, Pon1, Rad23b, Creld2, RGD1565157, Stt3b, Larp7, Tat, Pfkfb1, Mat1a, Immt, Serpina3n, Bcap31, Glod5, Pcbp1, Cideb, Isyna1, Comtd1,
Eif4g2, Atf3, Vtn, Mrps24, Tmem205, Cyp2c22, Pigr, Mbd3, Ei24, Ndel1, Abhd14b, Atp5mc3, Fmo1, C13h1orf115, Cyb5a, Acss2, Rnase4, Stbd1, Wdr83os, Napa, Fdft1, Stmp1, Aifm1, Snx3, Isca2,
Asgr1, Dhrs1, Apoa5, Tcp1, Txn1, Pigu, Zfp354a, Slc25a20, Acaa2, Esd, Clu, Kctd6, Btg2, Ahcy, Slc6a13, Degs1, Hmgn1, Gbe1, Urah, Cyp7a1, Pnpla2, Adh1c, Mrps16, Csad, Hp,
Hmga2, Pecr, Nipsnap1, Ppp1r3c, Idi1, Vdac3, Mtarc1, Cbs, Fasn, Zfp36, Sc5d, Akr7a3, Jun, RGD1564906, Cuta, Alb, Popdc2, Cd14, Tubb4b, Smim14, Wbp2, Gstt3, Cyp2c6, Klf9, Zfp36l1,
Akr1d1, Srsf11, Ppa1, Cdkn1a, Osbpl9, Itih3, Tns1, Fcgrt, Sult1a1, Ubl3, C2, Taldo1, Ebp, Pck1, Gchfr, Hrg, Tmem97, F10, Tmt1a, Cdh17, Stap2, Gck, Slc35b3, Copz1, Slc39a4,
Kdelr1, Cdo1, Cnn3

Down-regulated or lower (397):
A2m, Abat, Abcb11, Abcb6, Abcc2, Abcc6, Abi1, Acadm, Acadvl, Acat1, Acsl1, Acsl4, Acsl5, Actl6a, Actr10, Adi1, Adipor2, Adora3, Adtrp, Afg3l2, Akr1c14, Alas2, Aldh6a1, Ang, Anp32a,
Apoa1, Apoc1, Apoe, Arap1, Arl1, As3mt, Asic3, Aspg, Atp5f1a, Atp5f1c, Atp5f1d, Atp5mc1, Atp5mf, Atp5pb, Atp5po, Atp6v1c1, Atp6v1f, Azgp1, Baat, Babam2, Banf1, Bckdhb, Bet1, Bkgd, Bmp1,
Bola1, Bri3, Bsg, C18h18orf32, C1s, C3, C4bpa, C4bpb, C9, Ca3, Calm2, Cavin3, Cbr4, Ccl6, Cd302, Cd74, Cdc50a, Cdh1, Cdv3l1, Ces1c, Cfi, Chchd3, Chmp5, Churc1, Cisd1,
Cmbl, Cmpk1, Comt, Cope, Cops6, Cox5a, Cox7b, Cpb2, Cpt2, Crem, Crot, Cstb, Cth, Ctsc, Cxcl12, Cycs, Cyp2c11, Cyp3a18, Cyp4f6, Dctpp1, Ddc, Dgat2, Dhtkd1, Dmgdh, Dnajc3,
Dnase1l3, Dpp4, Dpyd, Dpys, Dstn, Ebpl, Echdc2, Echs1, Eci3, Eef1b2, Eef2, Ehhadh, Eif2s1, Emc2, Emc3, Ephx1, Erlin1, Erp29, Etfb, Exosc4, F5, Fabp1, Fabp7, Fads2, Fahd2a,
Fam120a, Fbp1, Fbxw5, Fcf1, Fcna, Fetub, Fgb, Fkbp11, Fkbp1a, Fmc1, Fmo5, Foxa2, Ftcd, Fyttd1, G6pc1, Gamt, Gc, Gch1, Gckr, Gdi2, Gemin6, Gldc, Glmp, Glod4, Gnpnat1,
Grpel1, Gstm1, Gsta3, Gucy1b2, Hadh, Hadhb, Hao2, Hebp1, Hhex, Hibadh, Hmgb1, Hnrnpf, Hnrnpk, Hnrnpm, Hsd17b10, Hsd17b2, Hsd17b6, Hsd3b7, Hspe1, Ibsp, Icam1, Id2, Il1rap, Inpp5d, Insig2, Itih4,
Katnbl1, Pnp, Kynu, Lactb2, Lage3, Lamp1, Lamp2, Lamtor2, Lcat, Ldhal1, Lipc, Litaf, LOC120101643, LOC498277, Lrp1, Ltap1, Lypla1, Macrod1, Mal2, Manf, Maob, Mgat2, Mgat4b, Mgmt, Mif,
Mmp14, Mpc1, Mpnd, Mpst, Mrfap1, Mrpl15, Mrpl17, Mrpl28, Mrpl30, Mrpl32, Mrpl41, Mrps23, Mrps35, Mrps5, Mrps7, Mtarc2, Mtx2, Myh9, Naxd, Ndfip1, Ndufa5, Ndufb5, Ndufb7, Ndufb8, Ndufs2,
Ndufv2, Ninj1, Nit1, Nit2, Nlgn2, Npc2, Npm1, Nr1h3, Nrep, Nt5e, Nudt16l1, Nudt21, Oaf, Orm1, Osgin1, Otc, P4hb, Paics, Pbld1, Pdcd6ip, Pdia4, Pdia5, Pemt, Perp, Pfdn5,
Pgap2, Pgap6, Pgrmc1, Phb2, Pklr, Plaat3, Plrg1, Pc, Polg, Ppif, Ppm1b, Ppp1cb, Ppp1cc, Prdx1, Prdx2, Prdx4, Prkd3, Proc, Prodh2, Prph, Psma4, Psma5, Psmb3, Psmb4, Psmc1,
Psmc2, Psmc4, Psmd2, Psmd5, Psmg1, Ptgis, Ptgr1, Pth2r, Pts, Pxmp2, Rab11a, Rack1, Raly, Ran, Rarres2, Rbbp7, Rbis, Rbp1, Rcl1, Rdh7, RGD1565889, Rida, Rnh1, Rpl10, Rpl10a,
Rpl23, Rpl29, Rpl32, Rpl35a, Rpl39, Rps10, Rps11, Rps15, Rps17, Rps19, Rps3a, Rps5, Rps6, Rpsa, Scarb1, Sccpdh, Scp2, Sdc2, Sdcbp, Sdf2l1, Sec11c, Selenbp1, Selenof, Selenop, Selenow,
Sephs2, Serp1, Serpina10, Serpina3c, Serpina3m, Serping1, Shmt2, Sigmar1, Slc10a1, Slc16a1, Slc19a2, Slc25a30, Slc27a2, Slc2a2, Slc37a4, Slc39a8, Slpi, Smad5, Smco4, Smpd1, Smpdl3a, Snrnp27, Snw1, Sparc, Spp2,
Srd5a1, Srsf5, St3gal6, Stmn1, Suclg1, SULT1C1, Sult1e1, Sult2a1, Swi5, Tbca, Tceal9, Tfam, Tgoln2, Timm10, Tln2, Tm9sf2, Tmbim6, Tmed10, Tmed2, Tmem135, Tmem14c, Tmpo, Tnfrsf9, Tpcn1, Tpsb2,
Tpt1, Tram1, Tsc22d1, Tuba1b, Txnip, Tyrobp, Ubl4a, Ubqln1, Ugdh, Ugp2, Ugt2b15, Uqcrh, Use1, Vdac2, Vegfa, Vkorc1, Vps25, Ybx1, Yipf1, Ythdf3, Znrf1
